Organism: Homo sapiens
Source: Harmonizome dataset CMAP Signatures of Differentially Expressed Genes for Small Molecules
Set type: small molecule perturbation
Association: gene-small molecule associations by differential expression of gene following small molecule perturbation
Measurement: gene expression by microarray

Increased expression (98):
AAMDC, ABHD2, AIM2, AKR1C1, ALAS1, ANKRD1, ANKZF1, APOM, ARL2BP, ARNT, ARR3, ATF3, ATXN7L1, BAHCC1, CCDC88A, CCNA1, CD58, CDH8, CEACAM6, CNOT4, COQ7, CXCL2, CXCL8, CXCR4, DDIT4,
DDR1-DT, DLX4, DVL2, EFNA3, EFNB3, EMILIN2, ENPP2, EPHB2, FGL1, GATA2, GOLGA2, HERPUD1, HMG20B, HSPA5, HSPA6, HUS1, IDS, IFI6, IFIT2, KCNAB1, KCNS1, KRT9, L3MBTL1, LEF1, MSC,
MUC1, MYOZ3, NRXN3, NUMA1, OAS2, OASL, PBOV1, PCNX1, PDGFA, PICALM, PMAIP1, POLR2J4, PRDX2, PRIM2, PRKDC, PROZ, PTCH1, PTPN18, RIN3, RNF122, RPL10, RUNDC3A, SAMD4A, SEMA4C, SH2D3A,
SIRAL2, SIX3, SLC11A1, SLC20A2, SNCA, SNX13, SP4, ST3GAL6, ST6GALNAC4, STOM, TBC1D30, TCP10L, TINAGL1, TMEM63A, TNFRSF25, TNNT2, TRABD, TRGV5, TTLL3, TULP1, VEZT, XPNPEP1, ZNF440

Decreased expression (100):
- CGREF1 (cell growth regulator with EF-hand domain 1)
- WASF1 (WASP family member 1)
- GYS1 (glycogen synthase 1)
- AGBL5 (AGBL carboxypeptidase 5)
- CAMK1 (calcium/calmodulin dependent protein kinase I)
- DHX35 (DEAH-box helicase 35)
- TNKS2 (tankyrase 2)
- LPAR6 (lysophosphatidic acid receptor 6)
- ANOS1 (anosmin 1)
- PUS7L (pseudouridine synthase 7 like)
- KCTD7 (potassium channel tetramerization domain containing 7)
- GBA1LP (glucosylceramidase beta 1 like, pseudogene)
- SETBP1 (SET binding protein 1)
- KIFAP3 (kinesin associated protein 3)
- EEF2KMT (eukaryotic elongation factor 2 lysine methyltransferase)
- CHCHD7 (coiled-coil-helix-coiled-coil-helix domain containing 7)
- EGF (epidermal growth factor)
- TBL3 (transducin beta like 3)
- MAD1L1 (mitotic arrest deficient 1 like 1)
- PIERCE1 (piercer of microtubule wall 1)
- MTG1 (mitochondrial ribosome associated GTPase 1)
- MUC7 (mucin 7, secreted)
- PTPN9 (protein tyrosine phosphatase non-receptor type 9)
- ZNF212 (zinc finger protein 212)
- TMEM121 (transmembrane protein 121)
- CSRNP3 (cysteine and serine rich nuclear protein 3)
- EEIG1 (estrogen-induced osteoclastogenesis regulator 1)
- STARD13 (StAR related lipid transfer domain containing 13)
- APOBEC3C (apolipoprotein B mRNA editing enzyme catalytic subunit 3C)
- ZNF385D (zinc finger protein 385D)
- PEX26 (peroxisomal biogenesis factor 26)
- MED24 (mediator complex subunit 24)
- PDLIM2 (PDZ and LIM domain 2)
- MN1 (MN1 proto-oncogene, transcriptional regulator)
- RUSC2 (RUN and SH3 domain containing 2)
- PMPCA (peptidase, mitochondrial processing subunit alpha)
- EDC3 (enhancer of mRNA decapping 3)
- ZMAT3 (zinc finger matrin-type 3)
- TEX10 (testis expressed 10)
- TAOK1 (TAO kinase 1)
- TSKU (tsukushi, small leucine rich proteoglycan)
- NLRX1 (NLR family member X1)
- CCRL2 (C-C motif chemokine receptor like 2)
- KBTBD4 (kelch repeat and BTB domain containing 4)
- ULK1 (unc-51 like autophagy activating kinase 1)
- DEAF1 (DEAF1 transcription factor)
- RNF31 (ring finger protein 31)
- XPNPEP3 (X-prolyl aminopeptidase 3)
- C10orf88 (chromosome 10 open reading frame 88)
- GJC1 (gap junction protein gamma 1)
- C1orf115 (chromosome 1 open reading frame 115)
- HIVEP3 (HIVEP zinc finger 3)
- NECAB3 (N-terminal EF-hand calcium binding protein 3)
- SDC3 (syndecan 3)
- ZC3H12A (zinc finger CCCH-type containing 12A)
- CCDC47 (coiled-coil domain containing 47)
- MCMBP (minichromosome maintenance complex binding protein)
- NPM3 (nucleophosmin/nucleoplasmin 3)
- C1RL (complement C1r subcomponent like)
- CST6 (cystatin E/M)
- FGFBP1 (fibroblast growth factor binding protein 1)
- EN1 (engrailed homeobox 1)
- MYLK (myosin light chain kinase)
- TAGLN3 (transgelin 3)
- HDAC4 (histone deacetylase 4)
- FSD1 (fibronectin type III and SPRY domain containing 1)
- MOXD1 (monooxygenase DBH like 1)
- RPAP2 (RNA polymerase II associated protein 2)
- SND1-IT1 (SND1 intronic transcript 1)
- LYL1 (LYL1 basic helix-loop-helix family member)
- ADAT1 (adenosine deaminase tRNA specific 1)
- PRKAA2 (protein kinase AMP-activated catalytic subunit alpha 2)
- TRMU (tRNA mitochondrial 2-thiouridylase)
- ZNF84 (zinc finger protein 84)
- PRR7 (proline rich 7, synaptic)
- H1-0 (H1.0 linker histone)
- DONSON (DNA replication fork stabilization factor DONSON)
- TIMM50 (translocase of inner mitochondrial membrane 50)
- UROS (uroporphyrinogen III synthase)
- UQCC1 (ubiquinol-cytochrome c reductase complex assembly factor 1)
- CEMIP2 (cell migration inducing hyaluronidase 2)
- ABCA3 (ATP binding cassette subfamily A member 3)
- NDE1 (nudE neurodevelopment protein 1)
- ARHGEF5 (Rho guanine nucleotide exchange factor 5)
- SLC25A23 (solute carrier family 25 member 23)
- MSL1 (MSL complex subunit 1)
- FKBP1B (FKBP prolyl isomerase 1B)
- ZNF442 (zinc finger protein 442)
- CXADR (CXADR cell adhesion molecule)
- FCGRT (Fc gamma receptor and transporter)
- PRAME (PRAME nuclear receptor transcriptional regulator)
- TNRC6B (trinucleotide repeat containing adaptor 6B)
- MICALL2 (MICAL like 2)
- ZNF253 (zinc finger protein 253)
- BAP1 (BRCA1 associated deubiquitinase 1)
- MINDY3 (MINDY lysine 48 deubiquitinase 3)
- PRPH (peripherin)
- RFX7 (regulatory factor X7)
- NID2 (nidogen 2)
- MYL5 (myosin light chain 5)

Gene list: butoconazole-6288
